# Microrna Sphk1 Papillary Thyroid GSE87307 1

Organism: Homo sapiens
Source: Enrichr library RNAseq Automatic GEO Signatures Human
Set type: genes differentially expressed between conditions of a GEO RNA-seq study

Up-regulated or higher (250):
AC090094.1, ADAM12, ADAM19, ADAMTS1, ADGRG1, AHNAK2, AKAP12, AKR1B1, AMOTL1, ANGPTL4, ANO10, ANTXR2, ANXA5, APLP2, APP, ARHGAP22, ARHGEF2, ARL4C, ASPH, BCAM, BHLHE40, BNC1, C3, CAMK2N1, CAPN2,
CD44, CD59, CD63, CD68, CD82, CDCP1, CDH4, CDH6, CDKN1A, CGNL1, CLGN, CLMP, CLU, COL17A1, COL6A1, COL6A2, CORO2B, CPEB2, CREB5, CST3, CTSB, DCBLD2, DNER, DUSP5, E2F7,
EDNRA, ELK3, ENO2, EPAS1, EPHB1, ERGIC1, ERRFI1, FADS1, FAM167A, FAM3C, FBXO32, FGF5, FHL2, FKBP10, FMNL2, FN1, FSCN1, G0S2, GAA, GAPDH, GDF15, GDI1, GEM, GFPT2, GLIPR1,
GNAS, GPAT3, GRN, GSDME, GSTO1, HAS3, HCFC1R1, HIF1A, HK2, HLA-B, HMGA1, HMGA2, HMOX1, HOMER2, HPCAL1, HTRA1, IFI16, IFIT3, IGFBP7, IGFN1, INSIG1, IRF2BP2, ITGA2, ITGA3, ITGA5,
ITGB1, ITGB3, ITGB5, ITPRIP, JUN, KANK2, KCNK3, KCNQ3, KIAA1217, KLF6, LAMB3, LAMC1, LAMC2, LAPTM4A, LDHA, LDLR, LGR5, LHFPL2, LOXL2, LPIN1, LRP1, LTBP2, LTBP3, LTBP4, MAP4K4,
MAPK13, MAST4, MCC, MCFD2, MDM2, MELTF, MFGE8, MGST1, MICAL2, MMP14, MMP16, MOB3A, MRC2, MT-CO1, MT-CO3, MT-ND2, MTATP6P1, MTRNR2L12, MTRNR2L8, MTSS1, MYH16, MYO1E, NDRG1, NIBAN1, NID2,
NOX5, NPAS2, NREP, NRIP3, NRP1, NRP2, NT5E, NTNG1, OAF, OSMR, PAX8, PCDHGA10, PCDHGC3, PDLIM4, PFDN2, PGK1, PHC2, PHLDA1, PKIA, PLAU, PLAUR, PLCG2, PLD3, PLEKHA6, PLEKHG3,
PLEKHM1, PLOD2, PMAIP1, PMEPA1, PRDX5, PREX1, PSAP, PTPRU, RAD52, RASSF8, RDH10, RGS20, RGS3, RHOB, RHOF, RNASET2, RRM2B, S100A11, S100A16, SAT1, SCARB2, SCD, SEMA4B, SEMA7A, SERPINA1,
SERPINE2, SESN2, SH3BGRL3, SH3PXD2A, SHANK1, SHISA2, SIGLEC15, SLC16A2, SLC20A1, SLFN5, SMOX, SNTB1, SOD2, SPHK1, SPOCD1, SPOCK1, SPP1, SPRED3, SPSB1, ST3GAL1, STARD4, STC1, STK17A, STX1A, TENM4,
TFPI, TFPI2, TGFBI, THBD, THSD4, TIMP1, TM4SF19, TMCC3, TMEM132A, TMEM158, TNC, TNFRSF10B, TNFRSF11A, TNIK, TP53INP1, TPP1, TSC22D1, TTYH3, TUBB3, UNC5B, VEGFA, WNT7B, WSCD1, XDH, ZBTB38

Down-regulated or lower (250):
ACTG1, ADAMTS15, ADAMTS3, ADGRE5, AHNAK, AIFM2, ALDH1L2, ALDH3A2, ALPK2, AMOTL2, ANKRD33B, ANXA3, ARHGAP11A, ARHGAP23, ARHGEF17, ARL6IP1, ASNS, ASPM, ASXL1, ATP8B1, ATP9B, AURKA, AXL, B4GALNT1, BCAT1,
BCL2L1, BIN1, BIRC5, BUB1, CALM3, CAV1, CBS, CCDC85C, CCN2, CCNA2, CCNB1, CCNB2, CCND1, CDC20, CDC25B, CDC42EP3, CDCA3, CDCA7, CDCA8, CDKN3, CENPF, CEP55, CHORDC1, CHST2, CITED2,
CKAP5, CLIC4, CNN2, CNOT11, COTL1, CRIM1, DDX21, DEPDC1, DLGAP5, DYSF, EEF1A2, EIF3B, EPB41L1, EPRS1, EPS8L2, ERCC2, EWSR1, EZR, FGFR4, FLG, FMNL1, FOXM1, FTH1, FTL, GFRA1,
GPRC5C, GSTP1, GTSE1, H2AX, HDAC7, HDGF, HMG20B, HMGB1, HMGB2, HMGN2, HMMR, HNRNPA2B1, HNRNPC, HNRNPR, HNRNPU, HOGA1, HSP90AA1, HSPA1B, HSPA8, HSPB1, HSPD1, ID1, ID2, ID3, IGF2BP2,
IGFBP4, IL20RB, ILF3, JDP2, JPT1, KHDRBS1, KIF20A, KIF23, KIF2C, KNSTRN, KPNA2, KRT80, KRT81, LAPTM5, LASP1, LAYN, LFNG, LGALS1, LMNB2, LMO7, LRRC41, LRRC59, LRRC61, LRRN4, LY6K,
LZTS1, MAP3K14, MAZ, MCM3, MCM5, MIDEAS, MKI67, MRPS2, MTCL1, MTCL2, MTDH, MTSS2, MYO1C, NAP1L1, NCAPD2, NCEH1, NEDD4L, NEK2, NOLC1, NQO1, NUCLEOLIN, NUSAP1, ODF2, OGFRL1, P3H2,
PABPC1, PDGFRB, PDLIM2, PDXK, PFKFB3, PFN2, PHF19, PHGDH, PIMREG, PIR, PKP4, PLAC8, PLCB4, PLCD3, PLK1, PLK2, PRC1, PRR11, PRSS23, PSAT1, PSRC1, PTBP3, PTMA, PTMS, PTPN13,
PTTG1, PTTG1IP, RAD21, RANGAP1, RAPGEF3, RBM12, RBMS2, RCC2, REEP4, RHOBTB3, RIMS2, RNPEP, RPL12P38, RPL22L1, RUVBL2, RXRA, SACK1D, SAPCD2, SDC2, SEMA6B, SERPINH1, SERTAD4, SFPQ, SH3BP4, SHISA9,
SLC1A5, SLC22A23, SLC39A14, SLC3A2, SLC48A1, SLC6A6, SLC7A11, SLC7A5, SLTM, SMC4, SNAI1, SNRPA, SOD1, SPAG5, SRRM2, SRSF2, SRSF7, SSR2, STMN1, SUN2, SURF4, TGFB2, THBS1, THRB, TIPE1,
TK1, TM4SF18, TNFAIP2, TNS3, TPM1, TPX2, TRIM16, TRIM16L, TROAP, TUBA1B, TUBB4B, TXNRD1, TXNRD2, UACA, UBE2S, UBE2SP1, UBE2SP2, UHRF1, VCAN, VCP, YARS1, ZBTB44, ZNF367, ZNF618, ZNF703

Study: GSE87307
